Gene list: ADNP
Species: Homo sapiens
Database: Harmonizome dataset CM4AI KOLF21J CRISPRi Gene Perturbation Atlas
Description: activity-dependent neuroprotector homeobox. Vasoactive intestinal peptide is a neuroprotective factor that has a stimulatory effect on the growth of some tumor cells and an inhibitory effect on others. This gene encodes a protein that is upregulated by vasoactive intestinal peptide and may be involved in its stimulatory effect on certain tumor cells. The encoded protein contains one homeobox and nine zinc finger domains, suggesting that it functions as a transcription factor. This gene is also upregulated in normal proliferative tissues. Finally, the encoded protein may increase the viability of certain cell types through modulation of p53 activity. Alternatively spliced transcript variants encoding the same protein have been described. [provided by RefSeq, Jul 2008] (NCBI Entrez Gene Database, 23394)
Set type: gene perturbation
Association: gene-gene perturbation associations by differential expression of gene A following perturbation of gene B
Measurement: gene expression by RNA-seq

Increased expression (244):
PCDHA6, PRELP, NXPH3, DNASE1L2, RAX, TNNI1, HGD, CASP4, WT1, PAX6, ARHGAP36, IGFL3, GPR52, ZNF503, AP1B1, ATP13A4, RS1, OR2A7, FAM153A, SLFN11, ABCC3, CD6, PARP3, CARD16, DMRTC1B,
SIGLEC9, OXT, HIC1, SLC10A6, KRTAP5-5, ARSH, BTBD16, PRSS21, RBP4, CD22, CD3G, MAGED4, F2, ACVRL1, TUBB8, ZNF181, TRIM77, OTUD6A, FAM221B, CACNG1, C1orf146, TDRD6, SLC28A2, CRH, VPREB3,
MAP1LC3C, LOC124906892, OTOS, C3AR1, YIPF7, MCHR1, TYROBP, GPR34, PNLIPRP1, LDB3, SIM1, DUSP9, ALDOB, CLXN, SPATA46, OR1R1, ACKR5, SAXO5, TEX53, H3C13, CTXND1, ARMH2, CPHXL, TMEM225B, NFILZ,
ACSL5, WDR64, C1QL3, CFAP45, TBX3, GZMM, BHLHA9, MSX1, UROC1, DSG1, VSX2, TEX101, KCNT1, FAM186A, CNTFR, DOK7, XKR3, LY6K, KCND3, ZNF705D, HTR3E, GATA3, ASIC3, COX8C, C9,
PCDHB13, IRX1, WFDC6, MYF6, MBOAT4, EVPLL, PRPH, ZP1, KRT15, PTPN20, BARHL2, PRR35, EBLN1, PRSS57, PRSS50, KIF4B, DMTN, RUFY4, IHH, DNAAF1, EGR3, SPO11, TDRD10, KLF2, CLEC4D,
ENTPD3, ARR3, HCLS1, CCL15, BTNL3, HOPX, BTNL2, SERPINB10, GSTT2B, KLK15, OXGR1, GRIN1, TPPP3, PLA2G12B, WDFY4, TAS2R43, VNN2, MYLK2, NYX, KCNA1, LGALS9C, NKPD1, FKBP1C, DNAH8, RAB7B,
IL17B, CACNG3, C22orf31, MZB1, ITGAM, MMEL1, SLITRK6, GH1, MT1A, ATP10B, MLC1, GPR62, SLC38A8, CDH17, CD28, AGBL4, PSMA8, RGS8, PADI1, SLC5A2, ELMOD1, CA13, POM121L2, TEPSIN, RFLNB,
HIRIP3, NOD2, ICAM1, SLC1A2, RIPPLY2, ITIH4, SLC28A1, BTNL8, NOL3, GLB1L, KCNH3, TRPV3, POLE2, MCCC2, MFAP2, CKAP2, DLST, DNLZ, TFR2, NBAS, FANCD2, RPL36A, XRRA1, DHX9, CBLL1,
HAUS2, INTS1, AGAP1, ZKSCAN4, PCDHB14, ZNF469, UBR4, FOXL2, IPCEF1, SCN9A, ASMTL, CTDSP1, MROH9, LIN28B, LAIR1, LIAT1, FKBP2, CEP135, SLC17A6, INSM1, TRPA1, DPP9, BBS1, TAGLN3, ZBTB34,
DSC2, EPCAM, BGN, APH1B, MPLKIP, TMEM64, FAHD1, INSL3, SIGMAR1, KLHDC9, UPP1, CPOX, ZW10, PITPNC1, CNTRL, ZC3H15, BOLA3, OPA1, CD164

Decreased expression (84):
MYZAP WNK4 ATP8B4 VWC2L SPTBN5 SEMG1 OR56A4 DYDC1 GPR12 STK31 FOXJ1 PTGER3 KLB BHLHE41 SAMD15 ACTA1 RNASE4 HNF4A GHRHR ARHGEF15 SLC52A1 MAMLD1 CCNA1 RASA4 IL1A
DKK1 DAPL1 ZNF835 ITGA10 LRRC4 ARCN1 PEF1 IMP3 BOD1L1 EZR SLC4A7 CA2 HSF2BP CCDC159 ZNF233 C1R CARS2 CAMSAP1 TP53 DDI2 GYPC BBS10 FAM124B SRSF6 RCCD1
NOL4L SOX8 HERC6 VIM CDCA4 MIEF1 CHURC1 SOX30 MYLK4 SLC2A9 SLC30A8 CLNS1A ENSA PCSK5 TUBA4B CAPN11 ZNF471 CCDC93 ZNF785 KCNIP2 ANKLE2 RADIL TSHZ3 CRADD GON4L
HSD11B2 RPRD1B CRAMP1 COL25A1 FADS3 HADH AOX1 LACTB TRUB1
